# RARG knockdown 96h A549

Organism: Homo sapiens
Source: Enrichr library L1000 Kinase and GPCR Perturbations
Set type: genes differentially expressed after knockdown, knockout, mutation or overexpression of the named gene
Resource: https://clue.io/

Up-regulated or higher (300):
ABCD4, ACOX1, ADCY9, ADGRV1, ADRA1B, ALDH1B1, AMZ2, AP3S1, APC, APC2, APLP1, ARHGAP32, ARHGAP35, ARHGEF12, ASH1L, ATP2B3, ATP4A, ATP7A, AVPR1A, B3GALT1, B3GALT5, BABAM1, BACH1, BLTP3B, BMX,
BRD3OS, BTN2A3P, C10orf95, C2CD2L, C3AR1, C5AR2, CACNA1G, CARD14, CASP10, CASS4, CBLC, CCDC40, CCL11, CCL19, CCNT2, CDH7, CDK3, CEBPD, CELA3A, CHAT, CHMP6, CHP2, CIB2, CLDN14, CLTA,
CMKLR2, CNTN1, CPA1, CRCP, CREG1, CROCC, CRTC1, CSF2, CSHL1, CST8, CTAG2, CTDSP2, CUL3, CYRIB, DDOST, DENND2D, DHDDS, DKFZP434A062, DNAAF1, DOCK6, DOP1A, EDA, EEF2KMT, EFNB1, EIF4A2,
ELL, EML3, EPB41L4A-DT, EPB41L5, EPN1, ERC1, EXOG, FAM204A, FAM215A, FAM90A1, FANCE, FBP2, FCGR2A, FOXK2, FRMPD1, FRS2, GABPA, GABPB1-IT1, GATA2, GHRHR, GIT2, GNG13, GNRHR, GOLGA8G, GPER1,
GPR137, GPR4, GPR68, GPR88, GRIK1, GRIN2C, GRM1, GTPBP1, GUCA1A, GUCA2B, GUCY2D, GUCY2F, H2AC15, H3C2, HAPLN2, HCG26, HCG9, HEXA-AS1, HOXD9, HRH3, HUWE1, IKZF1, IL17B, IL22RA1, INPP4A,
IPO8, IREB2, JAK3, JHY, KCNA4, KCND2, KIAA0408, KIAA0930, KIF17, KIR2DS4, KIR3DX1, KLHL1, KLHL22, KMT2A, KPTN, KRT32, LAMB4, LINC00588, LINC00837, LOC100131510, LOC157562, LOC220077, LOC257152, LOC647070, LRRTM2,
LY9, LZTS1, MAGEB4, MAML3, MAPK4, MASP1, MC3R, MCPH1, METTL5, MFSD11, MPIG6B, MRNIP, MSH3, MTMR8, MTSS2, NCKIPSD, NDUFB7, NEUROG3, NHLH2, NPHP1, NRG2, NRXN1, OMP, OPRK1, OR1A2,
OR7E87P, OTOF, PARVA, PCDHB17P, PCDHB6, PCDHGB5, PDE6B, PDYN, PHLPP1, PID1, PIGB, PLCH1, PLEKHJ1, PMS2P4, POM121L2, PPARGC1A, PPFIA3, PPIAL4A, PPIL6, PRKN, PRSS50, PTPRH, PVT1, PYY2, R3HCC1L,
RANBP1, RAP1A, RARB, RBMXL2, RBPJL, REX1BD, RFX1, RGS7, RGSL1, RING1, RNASET2, RND2, RNF122, RPS9, RRP8, RS1, RYBP, S100A2, S1PR5, SCN5A, SCO2, SCRT1, SDHD, SELPLG, SEMA3B,
SEPTIN11, SERPINA10, SERPINA3, SIM1, SLC12A9, SLC14A2, SLC24A1, SLC25A42, SLC30A4, SLC4A5, SLC5A7, SLC66A3, SLC6A5, SLC9A3, SLPI, SNX1, SOAT2, SPATA6L, SRR, ST7L, STX4, SULT1B1, SUMO4, SYN3, TAPT1,
TBX4, TBXA2R, TCF3, TCFL5, TEAD3, TESPA1, TET3, TF, TLX2, TMEM212, TMEM231, TMEM8B, TOX4, TPSD1, TPSG1, TRAF1, TRBC1, TRBV10-2, TRIT1, TRPM3, TSHB, TSPAN2, TTC38, TUBGCP2, UFD1,
ULBP1, USP27X, VIPR2, VPS50, WDR70, WNT1, XIAP, ZAP70, ZBTB39, ZC3H4, ZCCHC14, ZFTRAF1, ZMAT5, ZNF154, ZNF175, ZNF276, ZNF3, ZNF480, ZNF493, ZNF675, ZNF75D, ZNF770, ZNF821, ZSCAN32, ZSWIM1

Down-regulated or lower (300):
ABCF2, ACOT7, ACR, ACTR6, ADAMTSL4, ADGRG3, ADIPOR1, AKAP4, AKAP7, ALG12, ANKRD28, ANKRD7, ANXA1, ANXA2, ANXA2P1, ANXA2P3, AOC2, APEX1, APH1B, ARF6, ARG1, ARPC5L, ASIC1, ATAD3A, ATP6V0C,
ATP6V1B1, AVL9, AZGP1P1, B3GNT4, BEAN1, BOK, BRF2, C11orf24, CAPN2, CARD10, CCDC9, CCL24, CCT2, CDC7, CDK2, CDKAL1, CDX4, CENPB, CHRD, CLCF1, CLDN11, CNIH3, COL7A1, CORO7, COTL1,
COX16, CRTAP, CRX, CRYGC, CSTF2, CTC1, CTNNA3, CYB561D2, CYLC1, DCAF4, DCTN4, DDAH2, DENND5B, DESI1, DHX58, DMAC2, DMP1, DOCK9, DPM2, DRG1, DVL1, DVL2, EEF1A1, EEF1AKMT2, EIF2B1,
EIF5, EIF5A2, EPHX3, ERG28, EXOSC2, FAM120A, FBRS, FCN2, FGF17, FLJ11710, FNTA, FOXM1, FTL, FUT2, FUZ, G6PD, GABRB3, GATB, GBX2, GDF11, GDF15, GDF5, GGCX, GLI1, GMEB1,
GPN3, GSK3A, GTF3C2, H2BC13, HGH1, HHAT, HIC1, HIVEP3, HNRNPD, HOXB7, HTATIP2, HUNK, IFIT3, IFNA6, IGH, IGHG1, IGHV5-78, IKBKE, IL3, IL4, IPO7, KANSL2, KCNAB3, KCNK7, KDM4D,
KIF1C, KIF2A, KLF8, KPNA1, KRT33B, LIMK1, LOC100294145, LOC254896, LOC399904, LOC79999, LRRC14, LRRC20, LRRC36, LTA4H, LY86, MAP4K4, MARF1, MCAT, MED21, MEX3C, MID1IP1, MLEC, MPV17, MRM1, MRPL16,
MSH6, MSN, MTMR4, MYH13, NABP2, NDUFB3, NELFE, NFKBIB, NKIRAS2, NKX3-1, NOL9, NPEPPS, OPA1, OPRPN, OR12D2, OR3A2, PAK2, PARP12, PARVB, PDE8A, PEAK1, PEMT, PGK1, PGK2, PHF24,
PIN1, PIN1P1, PJA1, PKP4, PLEKHM1, PNMA2, POLG, POLR2D, POLR2H, POLR3K, POU3F4, PPIEL, PPP2CB, PRAMEF11, PRDM16, PRKAG1, PRM1, PRPS1, PRSS1, PSMA1, PSMA2, PSMA7, PSMB5, PTGDR, PTK6,
PURA, PYGO1, QPCTL, RAB11FIP5, RAB1A, RAB3B, RAB7A, RABGAP1, RAF1, RAP1B, RBM34, RFPL2, RFPL3S, RHBDD3, RIF1, RNF8, RNPS1, RORB, RPL10L, RPL13A, RPL23A, RPL30, RPL32, RPL41, RPS12,
RPS13, RPS18, RPS23, RPS4X, RPSA, S100A6, SCN4A, SCNN1B, SCTR, SDHB, SEC22B, SELP, SETD2, SGF29, SLC13A2, SLC13A4, SLC25A15, SLC35D2, SLC38A1, SLC7A1, SMARCC2, SMG6, SNAP91, SNX10, SS18L1,
SSTR5, STX10, STX12, SYNE1, SYNJ2, TACC1, TASOR2, TBX19, TBXT, TENT5C, TFB2M, TGDS, TIA1, TIAL1, TIAM1, TIMCC, TLE6, TMEM109, TNFSF8, TNS2, TPGS2, TPST1, TRMU, TRPC7, TRPV4,
TUBA3C, TUBB1, TUBB3, TUBB6, TYRO3, UBTF, UMPS, UPP1, USP3, USP5, VAMP2, VDAC3, VWA1, VWA7, WDR4, XRCC1, YBX1, YBX3, ZBTB1, ZFHX3, ZHX3, ZNF208, ZNF35, ZNF613, ZNHIT6
